CPC006 PC3 6H-ku-0063794-10.0
Homo sapiens, Enrichr library LINCS L1000 Chem Pert

Set type: genes differentially expressed after treatment with a drug or compound
Resource: https://clue.io/

Up-regulated or higher (53):
ABR ADAM17 AFM AGK AK2 ALG12 ANKMY1 APOE ARG1 ATAD2 ATF2 ATP2C1 ATP6V0A1 ATXN2L BHLHE40 C1QB CAPN10 CAPN9 CEBPD CEP72 CHD8 CLN5 DTX2 FAM182B FGF8
FGFR4 GRIN1 HCFC2 HIGD1B HK1 HSPA13 HSPA1L INTS9 KAT8 KCNJ16 KCNK7 MTCL1 NNT NOS3 NOX4 NPHP4 NPR2 NRTN PDX1 PKP3 POP4 PTK2B PUF60 TALDO1 TANC2
TAX1BP1 ZWILCH ZWINT

Down-regulated or lower (49):
ADAMTS8, CEACAM21, INPP1, BTC, BZW1, BABAM2, DDX6, NREP, NCK2, ABHD2, GGTLC2, FXYD5, GGNBP2, ASRGL1, KLHL21, CASKIN2, HSPH1, ASB4, FICD, FHL2, FOXO1, GRIN2C, MELK, FNBP1, TNIP1,
SESN1, ADH5, DPP6, KXD1, TENT4A, CLDN11, LPGAT1, EED, GRIA3, ESS2, CFLAR, TMEM258, CCND3, RFX5, RFC2, CSRNP2, GAS7, GH1, SCRN1, CSRP2, HSF1, AMBP, GRID2, PRY
